Gene set: Budesonide_MIA PaCa-2
Species: Homo sapiens
Database: Harmonizome dataset Tahoe Therapeutics Tahoe 100M Perturbation Atlas
Description: Budesonide perturbation in MIA PaCa-2 cell line (Tahoe Therapeutics)
Set type: drug perturbation
Association: gene-drug perturbation associations by differential expression of gene following drug perturbation
Measurement: gene expression by RNA-seq

Increased expression (100):
- MT2A (metallothionein 2A)
- GAPDH (glyceraldehyde-3-phosphate dehydrogenase)
- MT1X (metallothionein 1X)
- MT1E (metallothionein 1E)
- TOP1 (DNA topoisomerase I)
- RUNX1 (RUNX family transcription factor 1)
- ZMYND8 (zinc finger MYND-type containing 8)
- FKBP5 (FKBP prolyl isomerase 5)
- ESYT2 (extended synaptotagmin 2)
- ASAP1 (ArfGAP with SH3 domain, ankyrin repeat and PH domain 1)
- EEF2 (eukaryotic translation elongation factor 2)
- TANC2 (tetratricopeptide repeat, ankyrin repeat and coiled-coil containing 2)
- POTEF (POTE ankyrin domain family member F)
- PTPRF (protein tyrosine phosphatase receptor type F)
- SLCO4A1 (solute carrier organic anion transporter family member 4A1)
- YEATS2 (YEATS domain containing 2)
- ITPR3 (inositol 1,4,5-trisphosphate receptor type 3)
- NPAS2 (neuronal PAS domain protein 2)
- NIBAN2 (niban apoptosis regulator 2)
- GPRC5A (G protein-coupled receptor class C group 5 member A)
- TXNIP (thioredoxin interacting protein)
- TNFRSF6B (TNF receptor superfamily member 6b)
- AHNAK (AHNAK nucleoprotein)
- SRRM2 (serine/arginine repetitive matrix 2)
- ITGB4 (integrin subunit beta 4)
- ATP2B4 (ATPase plasma membrane Ca2+ transporting 4)
- PSD3 (pleckstrin and Sec7 domain containing 3)
- ASAP2 (ArfGAP with SH3 domain, ankyrin repeat and PH domain 2)
- RERE (arginine-glutamic acid dipeptide repeats)
- EGR1 (early growth response 1)
- CAPRIN2 (caprin family member 2)
- MKNK2 (MAPK interacting serine/threonine kinase 2)
- FTH1 (ferritin heavy chain 1)
- ZBTB38 (zinc finger and BTB domain containing 38)
- RACK1 (receptor for activated C kinase 1)
- P4HB (prolyl 4-hydroxylase subunit beta)
- MYOF (myoferlin)
- PRRC2A (proline rich coiled-coil 2A)
- RPS2 (ribosomal protein S2)
- NCOR2 (nuclear receptor corepressor 2)
- EMP1 (epithelial membrane protein 1)
- NDRG1 (N-myc downstream regulated 1)
- CABIN1 (calcineurin binding protein 1)
- HIVEP3 (HIVEP zinc finger 3)
- WNK1 (WNK lysine deficient protein kinase 1)
- ANGPTL4 (angiopoietin like 4)
- PER1 (period circadian regulator 1)
- DNER (delta/notch like EGF repeat containing)
- ANKRD28 (ankyrin repeat domain 28)
- HDLBP (high density lipoprotein binding protein)
- IGF1R (insulin like growth factor 1 receptor)
- EXOC4 (exocyst complex component 4)
- AKAP9 (A-kinase anchoring protein 9)
- MYO9B (myosin IXB)
- H1-0 (H1.0 linker histone)
- EHBP1 (EH domain binding protein 1)
- BABAM2 (BRISC and BRCA1 A complex member 2)
- IGF2BP2 (insulin like growth factor 2 mRNA binding protein 2)
- TRERF1 (transcriptional regulating factor 1)
- TIMP2 (TIMP metallopeptidase inhibitor 2)
- LENG8 (leukocyte receptor cluster member 8)
- MTCL1 (microtubule crosslinking factor 1)
- LOC112694756 (uncharaterized LOC112694756)
- ERC1 (ELKS/RAB6-interacting/CAST family member 1)
- GTF2IRD1 (GTF2I repeat domain containing 1)
- IMMP2L (inner mitochondrial membrane peptidase subunit 2)
- INTS6 (integrator complex subunit 6)
- INF2 (inverted formin 2)
- PYGB (glycogen phosphorylase B)
- ASXL2 (ASXL transcriptional regulator 2)
- ENO2 (enolase 2)
- ZNF638 (zinc finger protein 638)
- DOCK1 (dedicator of cytokinesis 1)
- PFKFB4 (6-phosphofructo-2-kinase/fructose-2,6-biphosphatase 4)
- DDIT4 (DNA damage inducible transcript 4)
- EZR (ezrin)
- SGK1 (serum/glucocorticoid regulated kinase 1)
- CHD9 (chromodomain helicase DNA binding protein 9)
- WWTR1 (WW domain containing transcription regulator 1)
- HSPG2 (heparan sulfate proteoglycan 2)
- POM121 (POM121 transmembrane nucleoporin)
- MARK4 (microtubule affinity regulating kinase 4)
- LRBA (LPS responsive beige-like anchor protein)
- RPL18 (ribosomal protein L18)
- FOSB (FosB proto-oncogene, AP-1 transcription factor subunit)
- ZMIZ1 (zinc finger MIZ-type containing 1)
- ATN1 (atrophin 1)
- SIPA1L3 (signal induced proliferation associated 1 like 3)
- GYS1 (glycogen synthase 1)
- CSNK1A1 (casein kinase 1 alpha 1)
- TTC3 (tetratricopeptide repeat domain 3)
- PRKAG2 (protein kinase AMP-activated non-catalytic subunit gamma 2)
- FOXO3 (forkhead box O3)
- SEC24A (SEC24 homolog A, COPII component)
- RBFOX2 (RNA binding fox-1 homolog 2)
- SERPINA3 (serpin family A member 3)
- AGTPBP1 (ATP/GTP binding carboxypeptidase 1)
- MAPT (microtubule associated protein tau)
- FLNB (filamin B)
- SHC1 (SHC adaptor protein 1)

Decreased expression (100):
HSPA5, PTMA, HSP90AA1, VIM, TMSB4X, TM4SF1, TPT1, HLA-B, CD44, DST, SEMA3A, CENPF, ERO1A, CANX, RPL35A, HNRNPA2B1, NFAT5, ITGB1, SLC38A2, HSP90AB1, WARS1, HSP90B1, RAI1, ERRFI1, TP63,
STAT1, ZNF217, YWHAE, RAB27B, ARHGAP5, MAP1LC3B, NPM1, CADM2, PTP4A2, SMC4, DEK, CALM2, HSPD1, PHLDB2, VCL, YWHAZ, SLC4A7, SMURF2, PARP14, ARL6IP1, ADAM10, RPS6, VDAC1, RPLP0, B2M,
PTPN12, KMT2E, TBL1XR1, ACTR2, SRPK2, CTNNA1, EIF2AK2, SCD, MKI67, PTGES3, FXR1, SMURF1, MATR3, RBM39, DPYD, EREG, SETD5, PRKDC, TOP2A, TRIP12, IFI6, RPS24, RASSF8, GPAT3, BIRC2,
IL1RAPL1, IPO7, ADGRG6, IFIH1, PTK2, NUCKS1, RPL34, RPS8, HIF1A, ADAM17, NAMPT, IFITM1, MAP3K2, TMEM123, PRELID2, UAP1, RPS19, HNRNPH1, SYNCRIP, HSPA9, GNB1, KIF5B, LTN1, SRSF11, MYL12B
